# GRK5

Organism: Homo sapiens
Source: Harmonizome dataset LINCS L1000 CMAP CRISPR Knockout Consensus Signatures
Set type: gene perturbation
Association: gene-gene associations by differential expression of gene A following perturbation of gene B
Measurement: gene expression by L1000 assay

G protein-coupled receptor kinase 5. This gene encodes a member of the guanine nucleotide-binding protein (G protein)-coupled receptor kinase subfamily of the Ser/Thr protein kinase family. The protein phosphorylates the activated forms of G protein-coupled receptors thus initiating their deactivation. It has also been shown to play a role in regulating the motility of polymorphonuclear leukocytes (PMNs). [provided by RefSeq, Jul 2008] (NCBI Entrez Gene Database, 2869)

Increased expression (250):
SPINK1 RPS4Y1 KCTD12 TGFBR3 SRSF1 FABP4 ADH1B ADGRL2 FHL1 SFRP1 C7 LGALS4 TCN1 TIMP3 ITGA6 HEATR1 EDNRB HACD3 SERPINB2 KDM5D ANPEP ACTG2 CD36 SLC16A1 TSPAN7
SORBS1 DDX21 NID1 EIF1AY F13A1 PHLDA1 GABRP ZW10 GUSBP3 CFD HPGD GATM CEACAM6 F2R CRYAB SYNM EXOC5 SELENOP MFAP4 EMP1 MYH11 TACC1 CTSC NIT1 MGLL
FCGBP COL15A1 CD200 BEX1 PCSK5 PTHLH ACKR1 HIP1 NCK1 CHGB SPTBN1 PTGIS TGFBR2 ALDH1A3 DMD RASA4 SRC MMP2 NELL1 TSC22D2 REG1A YWHAH DLAT TFF1 ACTB
GNA13 TENT5A VNN1 MGP SETBP1 KLF6 PPP1R3C DMBT1 MCL1 HS2ST1 CLEC3B LYVE1 EIF4G1 HSD17B2 UBA6 SLC6A14 TFPI DDX3Y CD93 KLF7 RBPMS ABCA8 REG3A MAN2A1 PTGER4
RUFY3 SRPX HOXB6 CALD1 AKR1B10 RNF128 A2M PLCXD1 PLN ATP10B ADAM10 MAN1A1 CREB3L2 TLR4 TENT4A S100A10 CPE LPP NFATC3 GCNT3 SCAMP1 CHRDL1 UBR5 RGS5 NNT
HOXB2 TM4SF4 ODAM CEACAM5 SASH1 RDX CRYBG3 RBMS1 LMAN1 RAB1A EIF5 ITGA7 PTBP2 IDE TFF2 UGT2B28 OXA1L POSTN GASK1B CD99 CTSE KIF14 FRZB C4BPA CLIP1
TRAM1 COPA KIF20A MFAP5 HOXC6 SLC39A6 SOS1 ASPM NPIPB3 FAR2 RTN4 EDEM3 CCL14 RARRES1 AP3B1 DSG3 MDFIC NBPF10 ZMIZ1 ATP1A2 COL14A1 SCG5 DPP8 ERC1 NEAT1
GATA6 POLG2 PPP2R1B PMM2 MAPRE2 KANK1 SNX7 DAPK1 DIXDC1 DPYD SERPINB5 NOTCH2NLA VDAC1 SLIT2 PLPP1 HNRNPAB FGF9 FRS2 SPRY1 ABLIM3 SPINK4 TFF3 PRSS3 RNFT1 CENPE
HGF INAVA LCP1 EGR2 DPT CD14 USP9Y CAST SKAP2 ARHGEF40 RPS6KA3 USP34 SDHD LAMA2 DEFA5 CD164 DAB2 ITPR1 HELLS LAD1 KCNMB1 ITSN1 MATN2 LSM5 ZNF721
PELI1 BTBD3 GCG ATAD2 BAG3 TRAK1 HIPK3 CHEK1 SVEP1 HYAL1 B4GALT6 OGT PRPH PAFAH1B1 SLC6A15 PROM1 DSTN LY6D CEP55 SLC25A24 SNTB1 ETS1 GSTA1 KLK5 RASL12

Decreased expression (248):
LTF, NEBL, FTH1, BASP1, ABCC4, FIS1, DLK1, MDK, TSPAN4, MLF1, GMPR, CLGN, SAT1, IL7R, TIMM9, SCO2, ACP3, BUD31, COL11A1, TNNT1, MSMB, STEAP1, LYRM4, BBLN, IFIT1,
GPX1, LBH, MYL6B, CSGALNACT1, APOBEC3B, SLC15A2, NEFH, DNAJC15, VEGFA, LY96, IRF7, NBL1, TNFAIP6, PRAME, SIK1, CHKB, SORD, SLC48A1, G6PD, MSMO1, GALNT10, GREM1, TSC22D1, TNIP1, BID,
COG2, CXCL13, POMZP3, SLC22A4, CXCL9, EIF5A, SLC1A1, SNHG32, MAP2K2, GALNT1, NAMPT, GPC4, PTOV1, MYB, CCL5, ASNS, NOSIP, LRRC15, STYXL1, INHBA, ITM2C, HMGA1, IFI6, EPHX1, ODC1,
SH3GLB2, DAXX, ISG15, STAT1, BAMBI, PTK7, MMP1, PAK1IP1, SLC25A14, ASS1, MMP13, UBXN6, WARS1, PTMS, LRRC17, IFITM1, TAPBP, GNB2, H2AC6, ZNHIT1, BANK1, PIN1, GCAT, P4HA1, GSTT2,
UROD, SMARCD3, RGS3, MAGEA3, MSRB2, MLPH, ELOVL5, TRIB2, SLC44A4, MICAL2, ATOX1, YPEL5, APOC1, UBAC1, ACP5, TFRC, GSTO1, NUDT4, GREB1, AK1, NXN, TXNDC9, XIC, JUNB, GRB7,
IFI35, PSPH, CFB, CUTA, NUAK1, S100A7, MARCKSL1, ZNF580, ARL3, PTPA, BANF1, SHC1, KLK3, TADA3, MMP11, POR, SLC26A2, CLDN3, KRT7, PMS2P5, RGS10, NPY, FASN, MNAT1, GPX4,
GALNT7, NPC2, NINJ2, PFKM, PF4, NELFB, KLF1, ISG20, ICA1, TSNAX, POLR1D, CHI3L2, CST7, PRKCI, LTBP2, NVL, CERK, PRPF4, TLE5, VOPP1, ORC5, POLR2I, CDK14, SIRT5, LIPT1,
ORC4, LSM2, CDKN1C, IFT20, PPIE, SEMA4C, DNALI1, REEP5, FGFR3, OSBPL8, TENT5C, KLK2, CXCL10, CELSR2, PGAP3, MBOAT7, HBZ, CNPY3, TMEM222, COL10A1, TRIP6, ORAI3, CD38, SAC3D1, CLIC3,
ATP5MF, MRPL40, PRKAR2B, SHTN1, RAB13, ZNF593, NME4, BBOF1, SERPINI1, RNF5, AP2S1, SLC35F2, GSTZ1, USP18, ATXN10, RETREG3, AP2M1, IPCEF1, ISOC2, C1orf54, CYB5R1, TFPT, RPL26L1, ID3, CDC34,
PKIG, RASGRP1, APOBEC3G, GTPBP1, SORT1, NSMF, CRYM, HGS, AGRN, LIMCH1, FKBP11, PLPP2, PLD3, SLC14A1, ATP5MJ, SCGB2A1, TMEM106B, ZFAND1, PSMD3, CCK, PPBP, LAPTM4B, CDK19

Link: https://ncbi.nlm.nih.gov/gene/2869
